Organism: Rattus norvegicus
Source: Enrichr library TG GATES 2020
Set type: genes differentially expressed in rat or human cells and tissues after a compound
Resource: https://toxico.nibiohn.go.jp/english/

Genes (2885):
2810025M15Rikl, 4933427D14Rikl, A3galt2, Aacs, Aadac, Aadat, Aamdc, Abat, Abca1, Abca3, Abcb1a, Abcb6, Abcb9, Abcc2, Abcc6, Abcc8, Abcd1, Abcd3, Abcd4, Abce1, Abcg1, Abcg5, Abcg8, Abhd1, Abhd12,
Abhd14b, Abhd15, Abhd2, Abhd6, Abhd8, Abi2, Ablim3, Abtb3, Acaa2, Acaca, Acacb, Acadm, Acadsb, Acat2, Dap, Acbd4, Acbd5, Acbd6, Acer2, Acer3, Ackr3, Ackr4, Acly, Aco1, Acot12,
Acot13, Acot2, Acot4, Acot9, Acox2, Acp3, Acsl1, Acsm2, Acsm5, Actmap, Actn4, Acvr1, Acy3, Acyp1, Adam11, Adam15, Adam9, Adamts4, Adamts7, Adck5, Add3, Adgra3, Adgrg1, Adgrl1, Adgrv1,
Adh1c, Adh4, Adhfe1, Adi1, Adipor2, Adnp, Adora1, Adora2a, Adpgk, Adprm, Adra1b, Adra2b, Adss1, Adtrp, Aebp2, Afg2a, Afmid, Afp, Agfg1, Agl, Agmat, Ago2, Agpat2, Agpat4, Agrn,
Agtpbp1, Agtrap, Ahcy, Aig1, Aimp1, Aimp2, Ajuba, AK3L2-PS, Ak4, Ak6, Akap5, Akap8, Akap8l, Akirin1, Akr1b15, Akr1c1, Akr1c14, Akr1c19, Akr1c3, Akr1c3l1, Akr1c8, Akr1d1, Akr1e2, Akr7a3, AKR7A5,
Aktip, Alas1, Alcam, Aldh1a1, Aldh1b1, Aldh1l1, Aldh3a2, Aldh4a1, Aldh5a1, Aldh6a1, Aldh9a1, Aldob, ALDR5, Alg10, Alg12, Alg2, Alkbh1, Alkbh2, Alkbh3, Alpl, Als2cl, Alyref, Amigo3, Ammecr1l, Amot,
Amy1, Anapc2, Ang, Angpt2, Angptl3, Angptl4, Ank3, Ankh, Ankmy2, Ankrd28, Ankrd37, Ankrd44, Ankrd46, Anks4b, Ano7, Ano9, Anp32a, Anpep, Anxa3, Anxa4, Dao, Aoc1, Aopep, Ap1ar, Ap1s3, Ap3m1,
Ap5z1, Apbb2, Apbb3, Apex1, Apln, Aplp2, Apmap, Apoa5, Apob, Apoc2, Apol7a, Apon, Apool, App, Aprt, Aqp11, Aqp7, Aqp8, Arcn1, Arf4, Arfgap1, Arfgap3, Arfip1, Arfip2, Por, Arfrp1,
Arhgap1, Arhgap12, Arhgap18, Arhgap24, Arhgap26, Arhgap32, Arhgap35, Arhgap42, Arhgap6, Arhgap9, Arhgdia, Arhgef10l, Arhgef18, Arhgef19, Arhgef26, Arhgef37, Arid5a, Arid5b, Arl1, Arl2bp, Arl5a, Arl6ip1, Arl6ip4, Armc9, Armcx3,
Arpc1b, Arpc4, Arpc5l, Arrdc3, Arsa, As3mt, Asap2, Asb13, Ascc3, Asns, Aspa, Aspdh, Asph, Ass1, Atf2, Atf4, Atg13, Atg16l2, Atg9a, Atl3, Atosa, Atp11c, Atp1a1, Atp1b1, Atp2a2,
Atp2b2, Atp6v0a2, Atp6v0e2, Atp8b1, Atp8b4, Atpaf1, Atrn, Atrnl1, Atxn2, Atxn7l1, Aurka, Aurkb, Avpr1a, Awat1, Axin2, B3galt4, B3gnt2, B3gnt7, B4galnt1, B4galt1, Baat, Babam2, Bace1, Bag5, Baiap2,
Basp1, Batf, Baz1a, Bbox1, Bbs2, Bbs4, Bbs9, Bcar1, Bche, Bckdhb, Bcl10, BCL2A1A, Bcl2l11, Bcl3, Bcl6b, Bdh1, Bdh2, Bdp1, Bet1l, Bfar, Bhlha15, Bhmt2, Birc2, Bkgd, Bloc1s5,
Blzf1, Bmf, Bmp5, Bmp6, Bmyc, Bnip3, Bop1, Bphl, Bri3, Brix1, Btbd2, Btg2, Btg3, Bub1, Bud31, Bysl, Bzw2, C11h21orf91, C12h12orf76, C15h14orf119, C18h18orf54, C1galt1, C1h11orf24, C1h19orf12, C1h19orf48,
C1ql1, C1qtnf1, C1rl, C1S1, C20h6orf136, C2cd2, C2cd2l, C2h4orf46, C4bpa, C4bpb, C5ar1, C5h1orf122, C5h1orf210, C8h15orf61, Ca14, Ca2, Ca3, Ca4, Ca5a, Ca7, Ca8, Cabp1, Cacna1f, Cactin, Calcrl,
Calm1, Calml4, Calr, Calu, Camkk2, Camsap2, Camsap3, Cant1, Capg, Capn5, Card14, Card9, Carm1, Cars1, Cars2, Cask, Casp1, Casp3, Casp8ap2, Cav2, Cbll1, CBM2, Cbr4, Cbx2, Cby1,
Cc2d2a, Ccar1, Ccdc107, Ccdc117, Ccdc125, Ccdc127, Ccdc134, Ccdc77, Ccdc86, Ccdc97, Ccl21, Ccl26, Ccl3, Ccl6, Ccl7, Ccl9, Ccnb1, Ccnb2, Ccnc, Ccnd1, Ccnd3, Ccng1, Ccng2, Cd1d1, Cd2bp2,
Cd38, Cd40lg, Cd44, Cd47, Cd48, Cd53, Cd59b, Cd63, Cd82, Cd99l2, Cdadc1, Cdc20, Cdc42ep3, Cdc42se1, Cdc50b, Cdca2, Cdca3, Cdca4, Cdh2, Cdip1, Cdk12, Cdk14, Cdk17, Cdk18, Cdk19,
Cdk2, Cdk2ap2, Cdk7, Cdkn1c, Cdkn2aip, Cdkn2c, Cdo1, Cdr2, Cdt1, Cdyl, Ceacam1, Cebpd, Cebpz, Cela1, Cenpk, Cenpm, Cep104, Cep152, Cep164, Cep250, Cep70, Cers2, Cers6, Ces1c, Ces1e,
Cfap20, Cflar, CGCT, Cggbp1, Cgn, Cgref1, Ch25h, Chac2, Chchd10, Chchd6, Cherp, Chi3l1, Chic1, Chic2, Chn2, Chodl, Chpf, Chpt1, Chrnb2, Chsy1, Ciao2b, Cic, Cideb, Cilk1, Cimap1b,
Cinp, Cipc, Cirbp, Cisd2, Ckap4, Cks1b, Cks2, Clasp1, Clcn5, Cldn10, Cldn14, Cldn3, Clec10a, Clec12a, Clec2d2l2, Clic1, Clic4, Clint1, Cln5, Clpx, Cltb, Cluh, Clybl, Cmbl, Cmc2,
Cmip, Cmtm7, Cmtr1, Cmya5, Cndp1, Cnksr3, Cnn3, Cnnm3, Cnot9, Cnpl, Cnpy4, Coasy, Cobl, Cobll1, Cog3, Col12a1, Col13a1, Col1a2, Col4a1, Copa, Copb1, Copb2, Cope, Copg1, Copg2,
Coq10a, Coq10b, Coq8a, Coro1a, Coro1c, Coro7, Cotl1, Cox18, COX20B, Cplx2, Cpne8, Cpped1, Cpt2, Cptp, Crat, Creb3, Crebrf, Creg1, Creld2, Crem, Crim1, Crip2, Crot, Cry1, Cry2,
Crybg2, Crygn, Cryl1, Crym, Cryz, Cryzl1, Csad, Csf2rb, Csf3r, Csgalnact1, Csgalnact2, Csnk1d, Csnk2a2, Cst7, Cstf3, Ctc1, Ctdsp1, Ctf1, Cth, Ctla2a, Ctnna3, Ctps1, Ctsf, Ctsh, Ctsk,
Cttn, Cul2, Cutal, Cxcl1, Cxcl11, Cxcl12, Cxcl13, Cxcl9, Cxcr5, Cxhxorf38, Cyb561, Cyb5a, Cyb5b, Cyb5r3, Cyba, Cyfip2, Cygb, Cyld, Cyp17a1, Cyp26b1, Cyp27a1, Cyp2a1, Cyp2a2, Cyp2d2, Cyp2d3,
Cyp2d4, Cyp2e1, Cyp2f4, Cyp2j3, Cyp2j4, Cyp2t1, Cyp2u1, Cyp39a1, Cyp3a18, Cyp3a2, Cyp3a23-3a1, Cyp4a1, Cyp4f1, Cyp4f4, Cyp4f6, Cyp51, Cyp7a1, Cyp7b1, Cyp8b1, Cyrib, Cyth3, Czib, D2hgdh, Daam1, Dab2ip,
Dad1, Daglb, Dbr1, Dbt, Dcaf11, Dcaf17, Dcakd, Dctn1, Dctpp1, Dcun1d1, Dcun1d2, Dcxr, Ddc, Ddhd2, Ddi2, Ddit3, Ddost, Ddt, Ddx18, Ddx19b, Ddx21, Ddx39a, Ddx39b, Ddx49, Ddx50,
Ddx60, Decr2, Def8, Dek, DENN2B, Dennd2a, Dennd5a, Dennd6b, Depdc7, Deptor, Dera, Dgcr6, Dgka, Dgkq, Dgkz, Dglucy, Dguok, Dhdds, Dhodh, Dhrs3, Dhtkd1, Dhx32, Dhx58, Diaph1, Dido1,
Dimt1, Dlg3, Dlg5, Dlgap1, Dmac2l, Dmgdh, Dmtn, Dmxl1, Dnaaf10, Dnaaf9, Dnai7, Dnajb11, Dnajb5, Dnajb6, Dnajb9, Dnajc10, Dnajc2, Dnajc3, Dnajc30, Dnase1l3, Uox, Dnph1, Dok3, Dpagt1, Dph3,
Dpp4, Dpp8, Dpys, Dram1, Dram2, Dsc2, Dspp, Dstl1, Dtd2, Dus3l, Dusp1, Dusp19, Dusp6, Dusp7, Dut, Dvl1, Dxo, Dynll2, DYNLT1A, Dynlt3, Dyrk2, E2f4, E2f5, Eaf2, Ecel1,
Ech1, Echdc2, Echdc3, Eci1, Eci2, Ecscr, Ect2, Edem2, Ednrb, Edrf1, Eea1, Eef1akmt2, Eef1b2, Eef1d, Efemp2, Efna1, Efna5, Ehd1, Ehd3, Ehd4, Lbp, Ehhadh, Ei24, Eif1-ps3, Eif1a, Eif1ad,
Eif2ak3, Eif2b1, Eif2b3, Eif2s1, Eif3b, Eif3d, Eif3g, Eif3i, Eif3m, Eif4ebp3, Eif6, Eipr1, Elapor1, Elf3, Elof1, Elovl5, Elovl6, Emc1, Emc9, Emcn, Emd, Emilin1, Emilin2, Emp3, Emsy,
Enc1, Enpp2, Enpp3, Enpp5, Entpd5, Eogt, Eola1, Epb41l1, Epb41l5, Epcam, Epha4, Ephx1, Eppk1, Eprs1, Eps8l2, Erg28, Ergic1, Erh, Erlin1, Ero1b, Erp29, Erp44, Esam, Esf1, Esm1,
Esr1, Esrrg, Ethe1, Etl4, Etnk1, Etnk2, Ets2, Evl, Exosc1, Exosc5, Extl1, Extl2, Faap20, Fabp12, Fabp3, Fabp4, Fabp5, Fads1, Fads2, Fah, Fahd1, Fahd2a, Fam114a1, Fam117b, Fam13a,
Fam13b, Fam174a, Fam174c, Fam180a, Fam184a, Fam216a, Fam220a, Fam241b, Fam32a, Fam3c, Fam53b, Fam76b, Fam89a, Farsb, Fasn, Fastkd5, Fblim1, Fbxl12, Fbxl4, Fbxl5, Fbxo44, Fbxo46, Fbxw5, Fcgr3a, Fchsd2,
Fcnb, Fcsk, Fdft1, Fdps, Fdx2, Fdxr, Fech, Fem1b, Fen1, Fer1l5, Fez2, Ffar2, Fga, Fgf1, Fgf23, Fgfr1op2, Fgfr2, Fgfr3, Fgl1, Fgr, Fig4, Fitm2, Fkbp11, Fkbp4, Fkbp5,
Flii, Flot1, Flot2, Fmnl2, Fmo1, Fmo3, Fmo4, Fmo5, Fmr1, Fn3k, Fn3krp, Fndc3b, Fndc4, Fnip2, Foxa1, Foxa3, Foxh1, Foxk2, Foxn3, Foxo1, Foxo3, Foxo4, Foxp1, Foxq1, Fpgs,
Fpgt, Frmpd4, Frrs1, Fsd1l, Ftcd, Ftsj3, Fubp1, Fuca2, Furin, Fxyd1, Fxyd5, Fzd4, Fzr1, G0s2, G3bp2, G6pc2, Gaa, Gadd45b, Gadl1, Gale, Galm, Galnt11, Galnt2, Galt, Gamt,
Ganc, Gar1, Gas2, Gas6, Gatad2a, Gatb, Gatm, Gbe1, Gbgt1, Gbp7, Gcdh, Gcgr, Gchfr, Gckr, Gclc, Gclm, Gcn1, Gcnt2, Gcsh, Gde1, Gdf11, Get4, Gfpt2, Gfra3, Gfus,
Gga2, Ggct, Ggta1, Ghrl, Gja5, Gjb1, Gjb2, Gjd3, Gkap1, Glb1, Glcci1, Gldc, Glrx, Glrx5, Gls, Gls2, Glt8d1, Glud1, Glyat, Glyatl2, GM10125, GM10698, GM11575, GM14744, GM20498, GM44505,
GM50478, Gmds, Gmnn, Gmppa, Gmppb, Gna12, Gnai3, Gnat1, Gne, Gnl2, Gnl3, Gnmt, Gnpnat1, Gns, Golgb1, Golm1, Golph3l, Golt1a, Golt1b, Gopc, Gorab, Gorasp1, Gosr1, Gosr2, Got1,
Gpam, Gpatch11, Gpatch4, Gpc4, Gpd2, Gpld1, Gpm6a, Gpm6b, Gpr108, Gpr137b, Gpr146, Gpr155, Gpr180, Gpr37, Gpr4, Gpr68, Gprc5c, Gpt, Gpt2, Gpx1, Gpx2, Grb7, Greb1l, Grhl1, Grhpr,
Gria3, Grk2, Grk5, Grpel2, Gsap, Gsdmd, Gsg1l, Gsk3b, Gsr, Gss, Gsta1, Gstm1, Gsta3, Gstm2, Gsta4, Gstm7, Gstp3, Gstt2, Gstz1, Gtf2b, Gtf2f1, Gtf2h1, Gtf2h3, Gtf2i, Gtpbp4, Gucd1, Gucy1a1,
Gucy2c, Gulo, Gusb, H2-q7-ps1, H2AW, H6pd, Haao, Hace1, Hacl1, Hagh, Hamp, Hars1, Haus4, Hbegf, Hcfc2, Hck, Hcn4, Hdac11, Hddc3, Hdhd2, Hdhd3, Hdlbp, Heatr3, Hebp1, Heca,
Hectd1, Herc3, Herc4, Herpud1, Hes6, Hexb, Hexim1, Hey1, Hfe, Hgd, Hgh1, Hgs, Hibadh, Hibch, Hid1, Hinfp, Hint3, Hipk2, Hipk3, Hivep1, Hjv, Hm13, Hmgcr, Hmgcs1, Hmgcs2,
Hmmr, Hmox1, Hoga1, Hook3, Hpd, Hpgd, Hps3, Hs3st1, Hsd11b2, Hsd17b10, Hsd17b11, Hsd17b13, Hsd17b2, Hsd17b4, Hsd17b7, Hsd3b7, Hsdl2, Hsf2, Hsp90b1, Hspa13, Hspa14, Hspa5, Hspb6, Hsph1, Htatip2,
Hus1, Hyal3, Hycc2, Hyi, Hykk, Hyou1, Hypk, Ica1, Icam1, Id1, Id2, Id4, Idi1, Ier5, Ier5l, IFI211, Ifi44l, Ifit1, Ifit2, Ifit3, Ifitm1, Ifitm2, Ifitm3, Ifnar1, Ifnar2,
Ifngr2, Ifrd1, Ifrd2, Ift20, Ift43, Ift57, Iftap, Igf2bp3, Igfals, Igfbp1, Igfbp2, Igfbp3, Igfbp4, Igfbp7, Igsf11, Igsf6, Igsf8, Igtp, Ihh, Ikbkb, Il13ra2, Il15, Il18, Il18bp, Il1a,
Il1b, Il1r1, Il1r2, Il1rn, Il6st, Il7, Impa2, Impdh2, Ing3, Inhba, Inhbb, Inhbc, Inmt, Ino80c, Inpp5e, Insig2, Ints12, Ints6, Ipo11, Ipo4, Ipp, Iqgap1, Iqsec1, Irak1, Irak3,
Irf6, Irf7, Irf9, Irs3, Isg20, Islr, Isoc1, Isoc2a, Isoc2b, Isy1, Isyna1, Itga7, Itgae, Itgb1, Itgb1bp1, Itgb2, Itgb3, Itgb5, Itm2c, Itpk1, Itpr2, Ivd, Iws1, Iyd, Izumo4,
Jak2, Jak3, Jam2, Jmjd6, Josd2, Jpt2, Junb, Kalrn, Kank1, Kank2, Kcnh1, Kcnj15, Kcnj8, Kcnk10, Kcnk5, Kctd11, Kctd14, Kctd2, Kctd9, Kdelr2, Kdelr3, Kdm7a, Kdm8, Kdr, Khdrbs3,
Khk, Khnyn, Kiaa0232, Kif11, Kif12, Kif16b, Kif20a, Kif20b, Kifap3, KIS2, Klc4, Klf15, Klf2, Klf3, Klf4, Klhdc8a, Klhl24, Klhl25, Klhl7, Klrg1, Kmo, Kmt2a, Kng2, Knstrn, Krr1,
Krt18, Krt4, Krt79, Krtcap2, Kti12, Kyat1, Kyat3, Kynu, L2hgdh, L3hypdh, Lactb2, Lama3, Lamc2, Lamtor3, Lap3, Large1, Larp4b, Lasp1, Lcmt1, Lcmt2, Lcn2, Lcp1, Ldaf1, Ldhb, Lgals3,
Lgals8, Lgmn, Lgr4, Lhpp, Lhx2, Lias, Lig3, Lima1, Lin52, Lin7a, Lipa, Lix1l, Llgl2, Llph, Lman1, Lmbr1l, Lmnb1, Lmo4, Lmo7, Lnx2, LOC100365089, LOC100909729, LOC100910286, LOC100910558, LOC100910973,
LOC100911030, LOC100911506, LOC100911627, LOC100911946, LOC100912093, LOC100912167, LOC100912449, LOC100912602, LOC102546432, LOC102546572, LOC102546992, LOC102547242, LOC102547700, LOC102548199, LOC102548205, LOC102548267, LOC102549203, LOC102550246, LOC102550606, LOC102550824, LOC102552343, LOC102553883, LOC102554026, LOC102554570, LOC102555400,
LOC102555928, LOC102556004, LOC102557498, LOC120102855, LOC500013, LOC501038, Lonp2, Lpgat1, Lpin2, Lpl, Lrat, Lrba, Lrg1, Lrp2, Lrp3, Lrp5, Lrpprc, Lrrc28, Lrrc40, Lrrc45, Lrrc49, Lrrc4b, Lrrc4c, Lrrc59, Lrrc8d,
Lrrfip1, Lrsam1, Lsm8, Lss, Ltbp1, Ltbp4, Ltc4s, Ltn1, Ltv1, Lum, Lurap1l, Ly75, Lypd8l1, Lypla1, Lyplal1, Lysmd3, Lysmd4, Lyst, Lzts3, Mab21l3, Macrod1, Macrod2, Mad1l1, Mad2l1bp, Maf1,
Mafb, Maff, Magix, Magohb, Mak16, Mamdc2, Man1b1, Man2c1, Manea, Manf, Maob, Map2k6, Map3k4, Map3k8, Map7d1, Mapk14, Mapk8ip1, Mapk9, Mapkapk3, Mapre1, Mapt, Mat2a, Matn1, Mavs, Mbd1,
Mbd2, Mblac1, Mbnl3, Mccc2, Mcee, MCHM2, Mcl1, Mcm10, Mcm4, Mcm7, Mcmbp, Mcrip2, Mcur1, Mdfic, Mdh1, Mdk, Mdp1, Me1, Me2, Mecom, Med17, Med27, Med7, Med9, Meis1,
Melk, Men1, Meox2, Metrnl, Mettl16, Mettl23, METTL7A1, Mettl8, Mettl9, Mex3c, Mfhas1, Mfsd11, MFSD14A, Mfsd6, Mgat2, Mgat4b, Mgll, Mgst2, Mgst3, Mical2, Mid1ip1, Mideas, Midn, Mif, Mims1,
Mims2, MINDY4B-PS, Mipep, Mitd1, Mki67, Mkks, Mkln1, Mknk2, Mkrn1, Mllt11, Mlxipl, Mmd2, Mmgt1, Mmp14, Mmp15, Mmp24, Mmrn2, Mmut, Mocs1, Mocs2, Mon1b, Morc2, Morf4l2, Mpc1, Mpdz,
Mphosph6, Mppe1, Mpst, Mpv17l, Mpv17l2, Mreg, Mro, Mrpl14, Mrpl15, Mrpl17, Mrpl19, Mrpl47, Mrps18b, Mrps27, Mrps33, Mrps7, Mrto4, Ms4a6a, Msh2, Msh3, Msmo1, Msn, Msra, E2f2, Mst1, Mt2,
Mtap, MTERF1A, Mthfd1, Mthfr, Mthfs, Mtmr10, Mtmr7, Mtss1, Mturn, Mtus1, Mvd, Mvk, Mvp, Mx1, Mx2, Mxi1, Myadm, Mybbp1a, Myd88, Myg1, Myh7b, Myl4, Myl9, Mylk, Myo18a,
Myo1b, Myo1d, Myo6, Myorg, Mzt2, N4bp1, N4bp2l1, Naa30, Naa60, Nab1, Nab2, Nacc2, Nadk2, Nadsyn1, Nae1, Naga, Naglu, NAIP3, Nampt, Nans, Nap1l1, Napsa, Nars1, Nat8, Nat8f4,
NAT8F6, Nat9, Nav2, Naxd, Ncald, Ncaph2, Ncdn, Nceh1, Ncf4, Ndc1, Ndrg1, Ndrg2, Ndst1, Ndufa6, Ndufs3, Ndufv3, Nectin1, Nectin2, Nectin3, Negr1, Neil1, Nek6, Nelfa, Net1, Neu2,
Neurl3, Nfam1, Nfe2l2, Nfia, Nfib, Nfic, Nfix, Nfkb1, Nfkb2, Nfkbia, Nfkbib, Nfkbil1, Nfkbiz, Nfya, Ngdn, Ngfr, Nherf1, Nherf2, Nhsl3, Nid2, Nifk, Nim1k, Nip7, Nipa2, Nipsnap1,
Nipsnap2, Nipsnap3b, Nit1, Nit2, Nlrx1, Nme1, Nme2, Nme3, Nmral1, Nmrk1, Nnmt, Nob1, Noc2l, Nol12, Nol3, Nolc1, Nomo1, Nop16, Nop56, Nop58, Nopchap1, Nox4, Npas2, Slc66a2, Npdc1,
Npepl1, Nprl2, Nqo1, Nr0b2, Nr1h4, Nr1i2, Nr1i3, Nr2c2ap, Nr3c1, Nr3c2, Nrarp, Nras, Nrbp2, Nrep, Nrg1, Nrip1, Nsd3, Nsun2, Nsun4, Nt5e, Ntng1, Ntpcr, Nubpl, Nucb2, Nudcd1,
Nudt12, Nudt14, Nudt16l1, Nudt6, Nufip1, Nufip2, Numb, Nup35, Nup54, Nup58, Nupr2, Nus1, Nusap1, Nxpe2, Nxt1, Oas1a, Oaz2, Ociad2, Odc1, Odf2, Ogt, Olig2, Olr1, Olr59, Onecut2,
Opa3, Oplah, Opn3, Orc2, Orc5, Omd, Orm1, Ormdl2, Osbp, Osbpl11, Osbpl1a, Osbpl9, Osgep, Ost4, Ostn, Otc, Otub2, Otud1, Otulinl, Oxld1, Oxnad1, P2rx4, P2rx5, P2rx7, P2ry1, P2ry14,
P2ry2, P3h1, P4ha1, P4hb, Pa2g4, Pabpc1l2a, Pabpn1, Pacsin2, Pah, Paip2, Pak1ip1, Palld, Palm2akap2, Palmd, Pank1, Paox, Papss1, Paqr7, Paqr9, Pard3, Parp16, Patj, Pawr, Paxbp1, Pbdc1,
Pbxip1, Pcare, Pcca, Pcdh17, Pcdh18, Pced1b, Pcgf5, Pck2, Pcmtd1, Pcmtd2, Pcnx1, Pcolce, Pcp4l1, Pcsk5, Pcsk9, Pcyox1, Pdcd11, Pdcd4, Pde3b, Pde4b, Pde4dip, Pde6d, Pde8a, Pdgfra, Pdia3,
Pdia4, Pdia6, Pdk1, Pdk2, Pdlim1, Pdlim2, Pdlim7, Pdp1, Pdss2, Pdxkl1, Pdzd11, Pdzph1, Pdzrn3, Pebp1, Pecr, Pelo, Pepd, Per2, Perp, Pex10, Pex11a, Pex14, Pex16, Pex5, Pf4,
Pfdn4, Pfkfb1, Pgam5, Pgap6, Pgcka1, Pgk1, Pglyrp1, Pgm3, Pgp, Pgpep1, Pgrmc1, Pgs1, Phc2, Phf23, Phlda1, Phlda3, Phldb2, Phospho2, Phtf1, Phyhd1, Pi4k2a, Pi4ka, Pigm, Pigp, Pigy,
Pih1d2, Pik3ap1, Pik3c2g, Pink1, Pinx1, Pip5k1c, Pkdcc, Pkia, Pkn1, Pkp2, Pkp4, Pla1a, Pla2g2a, Plaa, Plau, Plaur, Plbd2, Plcb1, Plcl2, Pld1, Plekha1, Plekha3, Plekha4, Plekha5, Plekhm1,
Plekho1, Plin2, Plk2, Plod2, Plod3, Plpp1, Plpp3, Plpp5, Plrg1, Pls1, Pls3, Plscr1, Plxnb1, Plxnd1, Pm20d1, Pm20d2, Pmepa1, Pmm2, Pnck, Pnkd, Pnliprp1, Pnn, Pno1, Pnpla3, Pnpla8,
Podxl2, Pofut2, Pogk, Poglut2, Polb, Pole, Polg2, Rpa2, Polr1c, Polr1e, Polr1f, Polr2c, Polr2d, Polr3d, Polrmt, Pon3, Pop7, Popdc2, Poteml2, Pou6f1, Ppard, Ppargc1b, Ppat, Ppcdc, Ppdpf,
Ppfibp2, Ppia, Ppib, Ppif, Ppil1, Ppil3, Ppil4, Ppm1a, Ppm1b, Ppm1g, Ppp1r10, Ppp1r16a, Ppp1r21, Ppp1r27, Ppp1r3b, Ppp2r1b, Ppp2r2b, Ppp2r3a, Ppp2r5e, Ppp3r1, Pprc1, Ppt1, Pptc7, Prc1, Prcp,
Prdm4, Preb, Prep, Prkaca, Prkag2, Prkar2a, Prkca, Prkch, Prkci, Prkra, Prkx, Prlr, Prodh1, Prodh2, Prpf3, Prpf38a, Prps2, Prr14l, Prr3, Prrc1, Prss23, PRSS43, Prune2, Prxl2b, Prxl2c,
Psd3, Psd4, Psen2, Psma7, Psmb10, Psmc6, Psmd10, Psmf1, Pspc1, Pstk, Pstpip1, Ptbp1, Ptdss2, Ptger3, Ptges2, Ptgis, Ptgr1, Ptgr3, Pth1r, Ptms, Ptpdc1, Ptpn1, Ptpn2, Ptpn21, Ptpn23,
Ptpn3, Ptprb, Ptprd, Ptprf, Ptprk, Ptprn, Ptprs, Ptrh2, Pum1, Pus3, Pvr, Pxdn, Pxylp1, Pycr2, Pygb, Pygl, Qdpr, Qpctl, Qprt, Qsox2, Qtrt1, R3hdm2, Rab21, Rab29, Rab2a,
Rab3a, Rab3d, Rab3gap2, Rab40b, Rab4b, Rab5a, Rab6a, Rabep1, Rabl2, Rad17, Rad23a, Rad51b, Rad52, Ralgps2, Ranbp10, Ranbp2, Rangrf, Rap1gap, Rarres1, Rasgef1b, Rasgrf2, Rasl12, Rassf1, Rassf3, Rassf4,
Rassf7, Rassf8, Rb1, Rbfa, Rbks, Rbl2, Rbm15b, Rbm17, Rbm39, Rbm42, Rbm47, Rbm5, Rbm8a, Rbms1, Rbp7, Rbpj, Rcan2, Rcbtb2, Rcl1, Rcn1, Rdh10, Rdh14, Rdh5, Rdm1, Rdx,
Reep3, Reep5, Reep6, Reg3b, Relb, Reps2, Retreg1, Retsat, Rex1bd, Rexo2, Rfc4, Rfx7, RGD1308143, RGD1559600, Rgp1, Rgs16, Rgs2, Rgs4, Rgs5, Rhbdd1, Rhbdf2, Rhobtb1, Rhobtb3, Rhoc, Rhof,
Rin2, Rin3, Rint1, Riok1, Riok2, Riox1, Riox2, Ripk1, Ripk2, Ripk3, Rmdn2, Rmnd1, Rnase4, Rnaseh2a, Rnd1, Rnd3, Rnf103, Rnf114, Rnf123, Rnf125, Rnf128, Rnf138, Rnf141, Rnf144a, Rnf144b,
Rnf149, Rnf170, Rnf181, Rnf19a, Rnf207, Rnf213, Rnf217, Rnf25, Rnf38, Rnft1, Rnpepl1, Rnps1, Rock2, Rora, Rpa1, Rpa3, Rpia, Rpl14, Rpl23, Rpl23a, RPL31-PS25, Rpl4, Rpl6, Rpn1, Rpp21,
Rprm, Rps3, Rps5, Rps6ka3, Rps6ka5, Rraga, Rras, Rras2, Rrbp1, Rreb1, Rrm1, Rrp1, Rrp12, Rrp8, Rrp9, Rsad2, RT1-CE16, RT1-CE5, Rt1-ec2, RT1-M3-1, RT1-S3, RT1-T24-4, Rtn4rl2, Rufy3, Runx1,
Rusc2, Ruvbl2, Rwdd3, Rxra, Rxrg, S100a4, S100a8, S100a9, S1pr1, S1pr2, S1pr3, Saal1, Sac3d1, Samd9l2, Sar1a, Saraf, Sardh, Sarm1, Sarnp, Sars1, Sash1, Sat2, Sbf1, Sbno2, Scaf11,
Scamp1, Scamp4, Scaper, Scarb2, Sccpdh, Scd, Scfd1, Scly, Scmh1, Scrn1, Scrn2, Sdad1, Sdc1, Sdc2, Sdc4, Sde2, Sdf2l1, Sdhaf3, Sdhd, Sds, Sdsl, Sec11c, Sec13, Sec14l2, Sec22a,
Sec22b, Sec23b, Sec24d, Sec61a1, Sectm1b, Sel1l, Selenbp1, Selenoh, Selenoi, Selenok, Selenop, Selenos, Selp, Sema3c, Sema3d, Sema4a, Sema4g, Sema6a, Sema6b, Senp2, Senp3, Senp7, Sepsecs, Serf1, Serp1,
Serpina11, Serpina3n, Serpina6, Serpina7, Serpinb1a, Serpinb9, Sertad1, Sesn1, Sesn2, Sestd1, Sez6, Sf1, Sf3b5, Sfpq, Sft2d2, Sfxn5, Sgms1, Sgpl1, Sh2b2, Sh3bgr, Sh3bp4, Sh3bp5, Sh3bp5l, Sh3glb2, Sh3yl1,
Shank2, Shb, Shf, Shisa3, Shld2, Shpk, Shq1, Siae, Sidt2, Sigirr, Sigmar1, Sik2, Sik3, Sirpa, Sirt3, Sirt5, Siva1, Skap2, Skil, Slain2, Slc10a1, Slc10a3, Slc10a7, Slc11a2, Slc12a4,
Slc13a3, Slc13a4, Slc13a5, Slc16a1, Slc16a13, Slc16a7, Slc17a1, Slc17a2, Slc17a4, Rfc1, Slc1a4, Slc22a17, Slc22a23, Slc22a4, Slc22a8, Slc23a2, Slc23a4, Slc25a10, Slc25a15, Slc25a17, Slc25a21, Slc25a23, Slc25a48, Slc26a1, Slc27a1,
Slc27a2, Slc29a1, Slc2a2, Slc2a5, Slc2a8, Slc2a9, Slc30a1, Slc30a5, Slc30a6, Slc30a7, Slc33a2, Slc35a2, Slc35a3, Slc35b1, Slc35b4, Slc35d2, Slc35e1, Slc35e3, Slc37a1, Slc37a4, Slc38a10, Slc39a10, Slc39a11, Slc39a14, Slc39a4,
Slc39a6, Slc39a8, Slc3a2, Slc40a1, Slc41a1, Slc41a2, Slc41a3, Slc43a1, Slc44a1, Slc45a3, Slc46a3, Slc4a4, Slc5a6, Slc60a2a, Slc67a2, Slc68a1, Slc6a12, Slc6a13, Slc6a6, Slc6a8, Slc7a1, Slc7a6, Slc7a6os, Slc7a7, Slc9a9,
Slc9b2, Slco1a4, Slco1a6, Slco1b2, Slco2a1, Slco2b1, Slco3a1, Slfn3, Smad1, Smad5, Smad7, Smagp, Smarca2, Smarca5, Smarcb1, Smc6, Smim1, Smim14, Smim24, Smlr1, Smn1, Smoc1, Smpd1, Smpd2, Smpdl3a,
Smpdl3b, Smtn, Smtnl2, Smu1, Smurf1, Smyd2, Smyd4, Snapc2, Snapc5, Snrk, Snrpa, Snrpa1, Snrpf, Snta1, Snx10, Snx11, Snx21, Snx33, Snx4, Socs3, Sod2, Sod3, Sorbs1, Sord, Sort1,
Sowahb, Sowahc, Sox4, Sox6, Spa17, Sparcl1, Spata13, Spats2l, Spc24, Spc25, Spcs1, Spcs2, Spg21, Sphk2, Spin4, Spink1, Spon2, Spop, Spred3, Spryd3, Spsb4, Sptbn2, Sptlc2, Sqle, Add1,
Srebf2, Srf, Srgap2, Sri, Srp19, Srp54a, Srp68, Srp9, Srpra, Srsf6, Ssb, Ssbp4, Ssr1, Ssr2, Ssr3, Ssr4, SSU2, Ssu72, Ssx2ip, St3gal1, St3gal3, St3gal4, St3gal6, St6gal1, St6galnac2,
St8sia1, St8sia3, Stac3, Stap2, Stard13, Stard3nl, Stat3, Stau2, Stbd1, Steap1, Steap2, Steap3, Steap4, Stfa2l2, Stim1, Stim2, Stimate, Sting1, Stk17b, Stk40, Stn1, Stom, Stradb, Stt3a, Stub1,
Stx18, Stx2, Stx5, Suds3, Sugt1, Sult1a1, Sult1b1, Sult1c2a, Sult1e1, Sult2b1, Sult5a1, Sumf1, Sumf2, Suox, Surf4, Svil, Swsap1, Sybu, Syne2, Syngr1, Synj1, Synj2, Synpo, Sys1, Taf1c,
Tagln2, Tardbp, Tars1, Tars2, Tasor2, Tatdn3, Tbc1d15, Tbc1d2, Tbc1d31, Tbc1d8, Tbcel, Tbl1x, Tbl1xr1, Tbl2, Tbl3, Tbpl1, Tbxas1, Tcaf1, Tcea3, Tceal8, Tceal9, Tcf19, Tcf25, Tcf7l1, Tcf7l2,
Tdg, Tead4, Tec, Tek, Ten1, Tent2, Tent5c, Tepsin, Tex2, Tex264, Tex30, Tfcp2, Tfcp2l1, Tfdp2, Tfec, Tfg, Tfr2, Tfrc, Tgfa, Tgm1, Tgm2, Thap7, Thbd, Them4, Thnsl1,
Thnsl2, Thrb, Thrsp, Thumpd3, Ticam1, Tifa, Timm10b, Timp1, Timp3, Tinagl1, Tjp3, Tk1, Tkfc, Tkt, Tlcd4, Tlr1, Tlr2, Tlr8, Tm7sf3, Tmcc3, Tmed3, Tmed4, Tmed7, Tmed9, Tmem106b,
Tmem123, Tmem128, Tmem135, Tmem141, Tmem14c, TMEM167, Tmem176a, Tmem176b, Tmem184b, Tmem184c, Tmem185a, Tmem204, Tmem208, Tmem218, Tmem223, Tmem231, Tmem245, Tmem248, Tmem258, Tmem263, Tmem37, Tmem38b, Tmem39a, Tmem41a, Tmem41b,
Tmem42, Tmem50b, Tmem53, Tmem62, Tmem63a, Tmem63b, Tmem67, Tmem68, Tmem82, Tmem86a, Tmem9, Tmem97, Tmem9b, Tmlhe, Tmpo, Tmt1b, Tmtc1, Tmx3, Tmx4, Tnfaip2, Tnfaip3, Tnfrsf11a, Tnfrsf11b, Tnfrsf12a, Tnfrsf1a,
Tnfrsf21, Tnfrsf9, Tnip2, Tnrc6b, Tom1, Tom1l1, Tom1l2, Tom1l3, Tomm7, Top2a, Topbp1, Tox4, Tp53i11, Tp53rkb, Tpcn1, Tpm4, Tpmt, Tpp2, Tppp, TPRGL, Tpst2, Trabd, Traf2, Traf7, Trappc13,
Trappc4, Trappc6a, Trib3, Trim14, Trim2, Trim23, Trim26, Trim27, Trim3, TRIM34B, Trim39, Trim5, Trio, Trip4, Trmt10a, Trmt10c, Trmt112, Trmt2a, Trmt6, Trmt61a, Trpv5, Tsc1, Tsc22d1, Tsc22d3, Tshz1,
Tshz2, Tsku, Tspo, Tspyl1, Tspyl2, Tspyl4, Tsr1, Ttc23, Ttc28, Ttc36, Ttc38, Ttc7a, Ttpa, Ttpal, Tubb6, Tubgcp6, Tut4, Tut7, Tvp23b, Twf1, Txlna, Txlng, Txndc5, Txndc9, Tyk2,
Tysnd1, Tyw3, Tyw5, U2af1, U2af1l4, Uba5, Uba7, Ube2b, Ube2e1, Ube2g2, Ube2h, Ube2j1, Ube2j2, Ube2n, Ube2q2, Ube2s, Ube2v2, Ube2z, Ubfd1, Ubiad1, Ubn2, Ubr2, Ubr3, Ubr7, Ubxn2a,
Ufc1, Ufd1, Ufl1, Ufm1, Ufsp2, Ugcg, Uggt1, Ugp2, Ugt2a1, Ugt2b1, Ugt2b15, Ugt2b34, Ugt2b34l1, Unc13b, Unc50, Upf3b, Upp1, Urad, Urb1, Uroc1, Uros, Usf2, Uso1, Usp1, Usp18,
Usp19, Usp2, Usp32, Usp36, Usp8, Uspl1, Utp14a, Utp25, Utp3, Utp6, Utrn, Uxs1, Vasp, Vcan, Vcl, Vegfb, Veph1, Vhl, Vill, Vim, Vipr1, Vma22, Vnn1, Vps26a, Vps37a,
Vps41, Vsig10, Vstm2l, Vwa8, Wars1, Wars2, Wdfy1, Wdfy2, Wdr11, Wdr12, Wdr43, Wdr45b, Wdr74, Wdr75, Wdr81, Wdr91, Wdtc1, Wee1, Wfdc1, Wfdc21, Wfdc3, Wfs1, Whr1, Wnk1, Wsb1,
Wwox, Wwp1, Wwtr1, Xbp1, Xk, Xpnpep2, Xpo6, Xpo7, Xrcc1, Xrcc6, Xylb, Xylt2, Yars1, Yif1a, Yipf3, Yipf5, Ypel5, Yrdc, Ythdf2, Ywhaq-ps1, Zan, Zbed3, Zbtb11, Zbtb20, Zbtb38,
Zbtb43, Zbtb48, Zbtb5, Zc3h11a, Zc3h12a, Zc3h15, Zc3h7a, Zcchc10, Zcchc9, Zdhhc13, Zdhhc4, Zfand2a, Zfhx4, Zfp12, Zfp180, Zfp260, Zfp27, Zfp292, Zfp330, Zfp385b, Zfp395, Zfp422, Zfp457, Zfp467, Zfp568,
Zfp593, Zfp598, Zfp61, Zfp639, Zfp654, Zfp664, Zfp703, Zfp758, ZFP862-PS, Zfp90, Zfpl1, Zfr, Zfyve1, Zfyve21, Zfyve27, Zic4, Zkscan3, Zmynd8, ZNF25, ZNF436, Znrf1, Znrf3, Zscan26, Zswim8, Zw10,
Zyg11b, Zyx

Set: 24hr indomethacin
